# LJP006 HS578T 24H-A443654-0.37

Organism: Homo sapiens
Source: Enrichr library LINCS L1000 Chem Pert
Set type: genes differentially expressed after treatment with a drug or compound
Resource: https://clue.io/

Up-regulated or higher (149):
- PCK1 (phosphoenolpyruvate carboxykinase 1)
- CHERP (calcium homeostasis endoplasmic reticulum protein)
- FGL2 (fibrinogen like 2)
- MMP13 (matrix metallopeptidase 13)
- SLC27A2 (solute carrier family 27 member 2)
- GAB2 (GRB2 associated binding protein 2)
- RBBP6 (RB binding protein 6, ubiquitin ligase)
- IL1RN (interleukin 1 receptor antagonist)
- COL11A1 (collagen type XI alpha 1 chain)
- RNMT (RNA guanine-7 methyltransferase)
- INAVA (innate immunity activator)
- NR4A2 (nuclear receptor subfamily 4 group A member 2)
- GLS (glutaminase)
- GNAI1 (G protein subunit alpha i1)
- SOX4 (SRY-box transcription factor 4)
- TFF3 (trefoil factor 3)
- DYRK3 (dual specificity tyrosine phosphorylation regulated kinase 3)
- FRZB (frizzled related protein)
- SIRPA (signal regulatory protein alpha)
- EMP1 (epithelial membrane protein 1)
- SPEN (spen family transcriptional repressor)
- KLK10 (kallikrein related peptidase 10)
- AREG (amphiregulin)
- H2BC8 (H2B clustered histone 8)
- MAOA (monoamine oxidase A)
- PDE4B (phosphodiesterase 4B)
- HSPA6 (heat shock protein family A (Hsp70) member 6)
- THBD (thrombomodulin)
- TSPAN7 (tetraspanin 7)
- PPP1R10 (protein phosphatase 1 regulatory subunit 10)
- VDR (vitamin D receptor)
- MFAP5 (microfibril associated protein 5)
- FOS (Fos proto-oncogene, AP-1 transcription factor subunit)
- MMD (monocyte to macrophage differentiation associated)
- NPIPB3 (nuclear pore complex interacting protein family member B3)
- CCNB1IP1 (cyclin B1 interacting protein 1)
- CD9 (CD9 molecule)
- PRPF4 (pre-mRNA splicing tri-snRNP complex factor PRPF4)
- ZNF195 (zinc finger protein 195)
- SLC6A8 (solute carrier family 6 member 8)
- SELENOP (selenoprotein P)
- CSNK2A2 (casein kinase 2 alpha 2)
- RASA4 (RAS p21 protein activator 4)
- RAP1GAP2 (RAP1 GTPase activating protein 2)
- ZNF331 (zinc finger protein 331)
- BMP2 (bone morphogenetic protein 2)
- SLC5A3 (solute carrier family 5 member 3)
- ALDOB (aldolase, fructose-bisphosphate B)
- SLC7A8 (solute carrier family 7 member 8)
- SAT1 (spermidine/spermine N1-acetyltransferase 1)
- BCL11A (BCL11 transcription factor A)
- E2F3 (E2F transcription factor 3)
- CXCL8 (C-X-C motif chemokine ligand 8)
- PELI2 (pellino E3 ubiquitin protein ligase family member 2)
- DIO1 (iodothyronine deiodinase 1)
- CRABP1 (cellular retinoic acid binding protein 1)
- BAG5 (BAG cochaperone 5)
- HPGD (15-hydroxyprostaglandin dehydrogenase)
- HOXD1 (homeobox D1)
- KLF5 (KLF transcription factor 5)
- STAP2 (signal transducing adaptor family member 2)
- THBS2 (thrombospondin 2)
- UFM1 (ubiquitin fold modifier 1)
- ZNF91 (zinc finger protein 91)
- F2RL1 (F2R like trypsin receptor 1)
- SERPINB2 (serpin family B member 2)
- SLC39A4 (solute carrier family 39 member 4)
- IL17RB (interleukin 17 receptor B)
- CXCR4 (C-X-C motif chemokine receptor 4)
- MAF (MAF bZIP transcription factor)
- PLCB1 (phospholipase C beta 1)
- DUSP6 (dual specificity phosphatase 6)
- DUSP4 (dual specificity phosphatase 4)
- SERPINF1 (serpin family F member 1)
- RSL1D1 (ribosomal L1 domain containing 1)
- GAS7 (growth arrest specific 7)
- HDAC9 (histone deacetylase 9)
- RPL31 (ribosomal protein L31)
- ASPN (asporin)
- BCL6 (BCL6 transcription repressor)
- RESF1 (retroelement silencing factor 1)
- XIST (X inactive specific transcript)
- VNN1 (vanin 1)
- PTPRO (protein tyrosine phosphatase receptor type O)
- GPM6B (glycoprotein M6B)
- CDC25B (cell division cycle 25B)
- TPP1 (tripeptidyl peptidase 1)
- RYBP (RING1 and YY1 binding protein)
- MXRA5 (matrix remodeling associated 5)
- MS4A3 (membrane spanning 4-domains A3)
- ARPP19 (cAMP regulated phosphoprotein 19)
- CYP26A1 (cytochrome P450 family 26 subfamily A member 1)
- HLA-DQB1 (major histocompatibility complex, class II, DQ beta 1)
- NOX4 (NADPH oxidase 4)
- F13A1 (coagulation factor XIII A chain)
- WT1 (WT1 transcription factor)
- CA2 (carbonic anhydrase 2)
- CEACAM1 (CEA cell adhesion molecule 1)
- KLHL21 (kelch like family member 21)
- TFPI (tissue factor pathway inhibitor)
- HLA-DQA1 (major histocompatibility complex, class II, DQ alpha 1)
- H2BC12 (H2B clustered histone 12)
- RNF144A (ring finger protein 144A)
- ANKRD36B (ankyrin repeat domain 36B)
- ANGPTL2 (angiopoietin like 2)
- MYO5C (myosin VC)
- CCN3 (cellular communication network factor 3)
- GPNMB (glycoprotein nmb)
- MT1F (metallothionein 1F)
- DPP4 (dipeptidyl peptidase 4)
- DEFA4 (defensin alpha 4)
- FOSB (FosB proto-oncogene, AP-1 transcription factor subunit)
- ADIRF (adipogenesis regulatory factor)
- GUCY1B1 (guanylate cyclase 1 soluble subunit beta 1)
- MMP3 (matrix metallopeptidase 3)
- HMGA2 (high mobility group AT-hook 2)
- RAB38 (RAB38, member RAS oncogene family)
- GPR183 (G protein-coupled receptor 183)
- PDE2A (phosphodiesterase 2A)
- CXCL1 (C-X-C motif chemokine ligand 1)
- CDH1 (cadherin 1)
- STXBP2 (syntaxin binding protein 2)
- PYCARD (PYD and CARD domain containing)
- METTL8 (methyltransferase 8, tRNA N3-cytidine)
- CKS2 (CDC28 protein kinase regulatory subunit 2)
- VAV3 (vav guanine nucleotide exchange factor 3)
- KIF5C (kinesin family member 5C)
- IRS2 (insulin receptor substrate 2)
- MAFB (MAF bZIP transcription factor B)
- GUCY1A1 (guanylate cyclase 1 soluble subunit alpha 1)
- SPON1 (spondin 1)
- CCND1 (cyclin D1)
- SPINT1 (serine peptidase inhibitor, Kunitz type 1)
- EREG (epiregulin)
- IKBKB (inhibitor of nuclear factor kappa B kinase subunit beta)
- KMT2A (lysine methyltransferase 2A)
- RAPGEF5 (Rap guanine nucleotide exchange factor 5)
- CLDN1 (claudin 1)
- FAM110B (family with sequence similarity 110 member B)
- SOD2 (superoxide dismutase 2)
- ITM2C (integral membrane protein 2C)
- H2BC5 (H2B clustered histone 5)
- TWIST1 (twist family bHLH transcription factor 1)
- HECA (HECA ribonucleoprotein granule regulator)
- EGFL6 (EGF like domain multiple 6)
- STX3 (syntaxin 3)
- ANKRD10 (ankyrin repeat domain 10)
- ZHX2 (zinc fingers and homeoboxes 2)
- IFRD1 (interferon related developmental regulator 1)

Down-regulated or lower (115):
BMERB1, PCCB, SRGN, BIN1, SCCPDH, GATA6, TPM2, OLFM4, CIRBP, DCN, TAGLN2, GSTM3, BLMH, TPM1, REEP1, ANXA7, CKB, ADSL, PDXK, ALCAM, AMIGO2, ELAVL1, RPL38, IFITM3, GTF2A2,
C1QA, HLA-DQA1, KRT17, FDFT1, HMGCS1, ITPR1, EIF5A, ATP1B1, MICAL2, SNAP25, CAST, DLD, RPN2, MTUS1, ATF6, GALE, EDEM1, COL5A1, FLRT3, RPS11, LAP3, C6orf62, HSPA8, PEX11A, DHCR7,
PSMD4, DCTD, PSMG1, ACTA2, ODC1, NUCKS1, PCM1, BNIP3, ATF5, CLU, PSMB8, IL6ST, HIGD1A, STXBP1, ABCD3, COL1A2, RARRES1, CLIC3, CSRP1, B3GNT1, IDH1, COL3A1, NEK7, USP18, AP2B1,
PSMA7, DHCR24, WNT5A, PDLIM7, MYLK, ID1, PBK, DES, NEFH, MRPL40, RPA2, TMED9, PSIP1, PAPSS2, ARPC1B, PTGDS, ZIC1, SLC16A3, RRM2, BST2, ACTC1, TCTA, ACTG2, SYNM, STAT1,
GALNT10, ATP2C1, SKIC8, B9D1, SLPI, STS, IFI35, HEG1, MYCBP, DBI, BAG2, DDIT4, ELP1, TMEM47, PPIE
